9hr doxorubicin
Rattus norvegicus, Enrichr library TG GATES 2020

Set type: genes differentially expressed in rat or human cells and tissues after a compound
Resource: https://toxico.nibiohn.go.jp/english/

Genes (330):
Acer2, Ackr4, Acly, Acmsd, Acsl3, Adam8, Adamts1, Add3, Adipor2, Aen, Ahctf1, Ajuba, Akap12, Akr1b15, Akr1c3, ALDR5, Alpl, Ammecr1l, Anapc2, Ankrd27, Ankrd44, Anks4b, Aoc1, Apln, Por,
Arhgap42, Arhgap5, Arl4a, Asap2, Aspm, Atp6v1d, Atp8b1, Atxn1l, Aurka, Aurkb, Avpr1a, Axl, Bckdhb, Bcl3, Bcor, Bmf, Btg1, Btg2, Bub1, C11h21orf91, C19h1orf198, Ca3, Capg, Casp2, Casp3,
Cast, Ccl26, Ccna2, Ccnb1, Ccnb2, Ccng1, Ccnl2, Cdca3, Cdip1, Cdkn1a, Cdkn3, Cebpz, Cep70, Cgn, Cgref1, Chd1l, Chka, Cib2, Cldn25, Clpx, Cnksr3, Col13a1, Cpt1a, Crebrf, Crem,
Crot, Csf1r, Ctdspl2, Cth, Cxcl1, Cxcl12, Cyp2j10, Cyp4v3, Cyp51, Cyria, Ddhd1, Dipk2a, Dnaaf9, Dnajb14, Dnase1l3, Dpysl2, Dram1, Dtx4, Dyrk2, Ect2, Edc3, Edem1, Eeig2, Eif3a, Eif4ebp3,
Elapor1, Elovl6, Emcn, Eml4, Enc1, Extl1, F2r, Fabp4, Fads2, Fahd1, Fam43a, Fasn, Fbxo46, Fdft1, Fga, Fkbp5, Foxh1, Gadd45a, Gadd45b, Gatm, Gbp2, Gck, Gckr, Gjd3, Gpam,
Gpr68, Gramd4, Gskip, Gtse1, Gys2, H1f0, H6pd, Hdac2, Hebp1, Hes6, Hjv, Hmmr, Hyal2, Hyal3, Hycc2, Hyls1, Id1, Ier3, IFI211, Igfals, Igfbp1, Igfbp3, Il6r, Il6st, Il7,
Inhbb, Insig2, Irak3, Irf2bp2, Irx1, Islr, Ivns1abp, Jam3, Junb, Kank2, Kif20a, Kif20b, Klf11, Klf12, Klf13, Klf4, Kmo, Kng2, Knstrn, Krt4, Lama5, Cdk1, LOC100909928, LOC100910424, LOC102546992,
Lpin1, Lpl, Lrat, Ly75, Lyz2, Mab21l3, Mamdc2, Marcks, Mcm10, Mdm2, Mfsd2a, Mgp, Mid1ip1, Mims2, Mki67, Mt2, Mybl1, Myl9, N4bp2l1, Nampt, Nectin2, Nedd9, Negr1, Nfkbiz, Nhej1,
Nox4, Npas2, Nr1h4, Nr1i3, Nrcam, Nrep, Nrip1, Nt5e, Nusap1, Olfml3, Omd, Osbpl11, Otub2, Parp14, Pcp4l1, Pcsk9, Pde4b, Phlda3, Phldb2, Pias3, Pim3, Pla2g12a, Pld4, Plin2, Pln,
Pnkd, Pnpla3, Poteml2, Ppfibp2, Ppp1r3b, Pptc7, Prc1, Prmt2ip, Prnp, Procr, Proser2, Prps2, Prss23, Ptprf, Pttg1, Pxdn, R3hdm2, Rab13, Rab17, Rab30, Rab40b, Rabep1, Rasgef1b, Rasl10a, Rassf6,
Rbm47, Rbms3, Retreg1, Rgs2, Rhob, Rhobtb1, Rmdn2, Rnf144b, Rnf169, Rnf213, Rpia, Rprm, Rtp3, S1pr1, Sash1, Scly, Sdc4, Sema6d, Serpinb9, Serpinh1, Sez6, Sgcb, Sgf29, Slc13a5, Slc22a23,
Slc22a4, Slc22a5, Slc25a32, Slc25a48, Slc34a2, Slc39a6, Slc4a4, Slc6a6, Socs3, Sox4, Spc24, Spc25, Sphk2, Spice1, Spink1, Spring1, St3gal6, St6galnac4, Stac3, Stambpl1, Stard4, Stat3, Stra6l, Sulf2, Tbc1d14,
Tbl1x, Tceal1, Tcf19, Thoc5, Thyn1, Tmcc3, Tnfaip3, Tnfrsf1a, Tnfrsf21, Tom1l2, Top2a, Trim2, Trim35, Tsc22d1, Ttc8, Tubb2a, Tyms, Ube2c, Upb1, Upp1, Urad, Veph1, Vipr1, Vxn, Wasf1,
Wee1, Wnk1, Zfp68, Zmat3, Znrf1
